Organism: Homo sapiens
Source: Harmonizome dataset Tahoe Therapeutics Tahoe 100M Perturbation Atlas
Set type: drug perturbation
Association: gene-drug perturbation associations by differential expression of gene following drug perturbation
Measurement: gene expression by RNA-seq

Increased expression (100):
- HSP90AB1 (heat shock protein 90 alpha family class B member 1)
- KPNA4 (karyopherin subunit alpha 4)
- CAMTA1 (calmodulin binding transcription activator 1)
- CCNL1 (cyclin L1)
- EEF1A1 (eukaryotic translation elongation factor 1 alpha 1)
- TOP2A (DNA topoisomerase II alpha)
- TPM3 (tropomyosin 3)
- RTN4 (reticulon 4)
- HSPA5 (heat shock protein family A (Hsp70) member 5)
- TXNRD1 (thioredoxin reductase 1)
- DLGAP5 (DLG associated protein 5)
- NFAT5 (nuclear factor of activated T cells 5)
- SPAG9 (sperm associated antigen 9)
- BRD2 (bromodomain containing 2)
- PCBP2 (poly(rC) binding protein 2)
- NIPBL (NIPBL cohesin loading factor)
- FXR1 (FMR1 autosomal homolog 1)
- MKLN1 (muskelin 1)
- ANXA5 (annexin A5)
- EEF2 (eukaryotic translation elongation factor 2)
- ANLN (anillin, actin binding protein)
- NUP153 (nucleoporin 153)
- PPP2R5E (protein phosphatase 2 regulatory subunit B'epsilon)
- NCAPG2 (non-SMC condensin II complex subunit G2)
- CRY1 (cryptochrome circadian regulator 1)
- JMJD1C (jumonji domain containing 1C)
- MCL1 (MCL1 apoptosis regulator, BCL2 family member)
- SRPK1 (SRSF protein kinase 1)
- NUP58 (nucleoporin 58)
- DIAPH3 (diaphanous related formin 3)
- KTN1 (kinectin 1)
- ZFC3H1 (zinc finger C3H1-type containing)
- POLR2A (RNA polymerase II subunit A)
- PNN (pinin, desmosome associated protein)
- SFPQ (splicing factor proline and glutamine rich)
- ATL2 (atlastin GTPase 2)
- PER1 (period circadian regulator 1)
- LUC7L3 (LUC7 like 3 pre-mRNA splicing factor)
- KDM2A (lysine demethylase 2A)
- ARL5B (ARF like GTPase 5B)
- OGA (O-GlcNAcase)
- CNOT4 (CCR4-NOT transcription complex subunit 4)
- ARID2 (AT-rich interaction domain 2)
- MARCHF4 (membrane associated ring-CH-type finger 4)
- PSME4 (proteasome activator subunit 4)
- IPO7 (importin 7)
- TFG (trafficking from ER to golgi regulator)
- TPX2 (TPX2 microtubule nucleation factor)
- RICTOR (RPTOR independent companion of MTOR complex 2)
- RBM25 (RNA binding motif protein 25)
- NOTCH2 (notch receptor 2)
- RBM39 (RNA binding motif protein 39)
- BUB1 (BUB1 mitotic checkpoint serine/threonine kinase)
- POLR2B (RNA polymerase II subunit B)
- HIVEP2 (HIVEP zinc finger 2)
- SNRNP200 (small nuclear ribonucleoprotein U5 subunit 200)
- BCLAF1 (BCL2 associated transcription factor 1)
- PHIP (PHIP subunit of CUL4-Ring ligase complex)
- NPM1 (nucleophosmin 1)
- EIF4B (eukaryotic translation initiation factor 4B)
- NCKAP1 (NCK associated protein 1)
- ADAM9 (ADAM metallopeptidase domain 9)
- UBR4 (ubiquitin protein ligase E3 component n-recognin 4)
- FNIP1 (folliculin interacting protein 1)
- SMC4 (structural maintenance of chromosomes 4)
- MCTP1 (multiple C2 and transmembrane domain containing 1)
- NCAPD2 (non-SMC condensin I complex subunit D2)
- WAC (WW domain containing adaptor with coiled-coil)
- RNF145 (ring finger protein 145)
- SLMAP (sarcolemma associated protein)
- CKAP5 (cytoskeleton associated protein 5)
- ADAM17 (ADAM metallopeptidase domain 17)
- PPME1 (protein phosphatase methylesterase 1)
- MIS18BP1 (MIS18 binding protein 1)
- SLC2A3 (solute carrier family 2 member 3)
- RPL3 (ribosomal protein L3)
- WNK1 (WNK lysine deficient protein kinase 1)
- DIAPH1 (diaphanous related formin 1)
- TBK1 (TANK binding kinase 1)
- ATP2A2 (ATPase sarcoplasmic/endoplasmic reticulum Ca2+ transporting 2)
- CNOT1 (CCR4-NOT transcription complex subunit 1)
- PCNX1 (pecanex 1)
- MELK (maternal embryonic leucine zipper kinase)
- RRM2 (ribonucleotide reductase regulatory subunit M2)
- CHD1 (chromodomain helicase DNA binding protein 1)
- PPFIA1 (PPFI scaffold protein A1)
- STIL (STIL centriolar assembly protein)
- PTEN (phosphatase and tensin homolog)
- SRSF4 (serine and arginine rich splicing factor 4)
- SRSF5 (serine and arginine rich splicing factor 5)
- OLA1 (Obg like ATPase 1)
- KDM6A (lysine demethylase 6A)
- CEP95 (centrosomal protein 95)
- GATAD2B (GATA zinc finger domain containing 2B)
- SPAG5 (sperm associated antigen 5)
- UBR5 (ubiquitin protein ligase E3 component n-recognin 5)
- THOC1 (THO complex subunit 1)
- SRRM1 (serine and arginine repetitive matrix 1)
- WRN (WRN RecQ like helicase)
- TNPO3 (transportin 3)

Decreased expression (100):
AKAP12 GAPDH TMSB10 VIM PTMA RAD51B ITPR2 YBX3 THSD4 RPS3 RPL35A RPS8 ACTG1 GRAMD1B AHNAK RPL37 RPS21 TANC2 MTHFD1L MT2A IMMP2L CAVIN1 RPLP1 FTL EXOC4
MYL12B RPL23 HSP90B1 TPT1 RIMS2 AFF3 RPS19 RPL19 RPS29 SHANK2 RPLP0 RPS27A RPL26 HMGA2 RPS27 ZBTB20 EIF2AK2 PDE4D RPL36 NCOA7 EIF4G3 MYL12A IGF1R RPL34 RPL38
RPL31 ERC1 RPS10 CUX1 GNAS SUPT3H YWHAB RPL32 HLA-B ATXN1 KCNMA1 FNDC3B RERE PARP14 RPL12 RPS15 RPL8 PHLDB2 TAS2R14 RPLP2 RNF213 PITPNC1 TPI1 LRRFIP1 RPL11
EHBP1 IFI6 RPS24 TPM4 BPTF S100A10 RABGAP1L OSMR KRT18 TFPI2 EIF1 SCD RPL36A RACK1 AKAP9 CAP1 KLF6 ZMYND8 PATJ PYGL FMNL2 PRKDC GOLGB1 EGFR BASP1

Gene list: Ouabain (Octahydrate)_NCI-H23
Ouabain (Octahydrate) perturbation in NCI-H23 cell line (Tahoe Therapeutics)
